# NPBWR1 knockdown 96h HA1E

Organism: Homo sapiens
Source: Enrichr library L1000 Kinase and GPCR Perturbations
Set type: genes differentially expressed after knockdown, knockout, mutation or overexpression of the named gene
Resource: https://clue.io/

Up-regulated or higher (300):
AANAT, ABCC8, ACOT11, ADAM15, ADAM2, ADAM29, ADCYAP1, AGAP2, AGFG1, AGPAT4, APOO, ARB2A, ARHGDIA, ARHGDIG, ASB1, ATG10, ATP10D, ATP1B2, ATP4B, ATP9B, ATXN3, AURKB, AVPR1A, BCL7A, BLK,
BMP8B, C14ORF56, C3AR1, CACNG1, CATSPERG, CBARP, CBLIF, CCKAR, CCL24, CDH10, CDHR2, CDK13, CDK17, CDKL1, CEACAM4, CELA2B, CEP250, CEP97, CFAP46, CGA, CHAT, CHRM4, CHRNA4, CHST5, CHST7,
CNGA3, CNOT4, COL19A1, COQ8B, CPLANE1, CSN2, CTAGE11P, CTPS2, CYP11B1, CYP19A1, CYP2C8, CYP2D6, DELEC1, DHRS2, DHX29, DLGAP1, DMC1, DNAI4, DNAJC12, DOCK6, DRC11, DRICH1, DROSHA, DUS2, DUSP9,
EFNA2, EGR1, EPM2A, EPO, EPS8L1, FAM13C, FAM215A, FAM224A, FAM76A, FBP2, FBXW4, FEZF2, FH, FLT1, FNDC11, FOXJ1, FRAS1, FRMD4B, FRMPD1, GABRB2, GAGE1, GJA5, GLRB, GNPAT, GPR173,
GPR25, GPR88, GRIA1, GRIP1, GUF1, HAO1, HCG4B, HCG9, HECW1, HES1, HOXA2, HOXB8, HOXD12, HP, HR44, HS6ST1, HSP90B1, HYI, HYOU1, IFNA1, IL12RB1, IL1RAPL2, INHBA, INPP4A, INTS9,
IST1, KCNA1, KCNE1, KCNK13, KCNMB4, KIAA1614, KIR2DL3, KIR3DL1, KIR3DL3, KIR3DS1, KLF11, KLHL12, KMT2D, KNL1, KPNA5, KRT36, LAPTM5, LHX3, LIN37, LINC00588, LOC100127886, LOC100131532, LOC100287483, LOC145678, LOC257152,
LOC441204, LRRC8B, LRRN2, LTC4S, LUZP4, MAGEC3, MASP1, MAST2, MCC, MCM4, MCTP1, MLL4, MLLT1, MLLT10, MLNR, MOB3B, MRAS, MRPL41, MSI1, MUC3A, MYO7B, NBEA, NCOA3, NCR1, NDUFS4,
NEUROG1, NFASC, NMBR, NOS3, NOVA2, NPY4R, NUP153, OARD1, OFD1, OR10J1, OR2F2, OR2S2, OR3A3, OR7C1, PAPOLB, PCDH12, PCDHGA1, PCDHGA8, PCDHGB6, PCDHGC3, PCNX1, PCSK6, PDE4A, PDE4DIP, PDHA2,
PDPR, PEX5L, PFKFB2, PGAP4, PICALM, PITPNM3, PLA2R1, PLCXD1, POLL, PPARA, PPP2R2B, PPP5C, PPY, PRDM5, PRKAB2, PRKCE, PRKG1, PRR34, PRUNE2, PSORS1C1, PSPN, PTPN1, QKI, RAB35, RAB3GAP2,
RADX, RAP2B, RASA2, RASA3, RASAL2, RBM17, RCVRN, RLF, RNF186, RORB, RPGRIP1, RREB1, S1PR2, SAA3P, SCN8A, SCRT1, SEC14L3, SEMA3B, SHH, SIGLEC8, SLC1A7, SLC22A6, SLC9A1, SLCO1B1, SMARCB1,
SOX2, SP3P, SPA17, SPAM1, SPATA6L, SPINT3, STX6, SUPT20H, SYT12, TAS2R1, TAS2R13, TCP10L, TF, TFR2, TM4SF5, TMEM143, TMOD2, TMSB15B, TNN, TRIM10, TRIM15, TRIP11, TSSK1B, UNC45A, USH2A,
USP27X, VAC14, VPS11, WNT2B, WNT6, XPNPEP3, ZBTB40, ZBTB6, ZBTB7C, ZC2HC1A, ZC3H14, ZC3H7B, ZCCHC4, ZFP69B, ZFR, ZKSCAN4, ZNF205-AS1, ZNF214, ZNF35, ZNF391, ZNF408, ZNF573, ZNF780B, ZNF787, ZNF80

Down-regulated or lower (300):
OGFOD2, CDC25B, TRAPPC12, ZWINT, ZFC3H1, MYL9, POF1B, SREK1, ADRB2, TRBC2, E2F6, KLF3-AS1, RPS28, KAZALD1, PPP3CB, FDFT1, DNA2, RGS4, ACAP2, KIF15, METTL4, EXOG, RPA1, DCAF8, ZFP64,
PAX9, SH3BP1, ATF5, MTNR1B, ATAD3A, CSTF2T, TAGLN, RBM34, GLI1, CD1C, SMYD5, IPO4, TEDAR, TNK1, POU6F1, RPLP0, HSPA1L, BCO1, CYP2C19, LOC730227, NDUFA9, MSN, RDH8, WAS, RPS29,
VSIG10, CCT8L2, MTOR, LOC100507009, TBCCD1, TMEM97, CDH22, DDAH1, PSMD9, POLR3D, ADAM20, NSL1, GJA1, SF3B3, TIMM23, ADGRF1, CD69, ZNF197, HTR6, TRAPPC10, NISCH, PHLDB1, CARD14, GDF5, MDH1,
GNAI2, CYP24A1, NUP205, LOC157627, STX17, RPS4X, PHF2, CLIP4, TBKBP1, VIM, OR10C1, PIGN, ZNF263, KDM4D, RPS23, NUBP2, AMELY, FLJ11710, SKIC3, ASAP3, EVA1B, MYO9A, SNAPC2, PIN1P1, CNNM3,
PMS2P5, LRRFIP2, PLEKHM2, PRKG2, PRM1, KCNK7, OTUD4, PLA2G3, UBE2D2, SDC1, CLPB, PBXIP1, UQCC1, KCNA4, PHF24, MRPL48, CCDC92, ANP32A, FOXM1, PLEKHA5, USP5, MMACHC, STAG2, MIF, TIMP1,
DNM2, FKTN, RETREG2, TUBG1, UGGT1, OGG1, DPF1, KLC1, DLX6, RC3H2, CACNA2D3, FASTK, MTMR3, LORICRIN, ANAPC13, EPHX3, CBL, CDX2, TOR1A, TM9SF1, FAM53C, TRPV5, EDF1, PPP2R5B, EXO1,
HSPBP1, RBM19, INTS15, RPL19, WDCP, UPF2, RND3, ATF7, RAN, NOL12, SLC9A7, CDK1, AIMP2, GAPDH, UPK3A, MADCAM1, BAZ2B, SULT4A1, GUCA1B, LUC7L3, ACAD10, IGHG1, PYCR1, WDR6, LIG3,
TXNRD1, MALT1, MS4A5, CENPN, USP6NL, CD47, B3GNT4, SENP3, CRY2, SEC22A, TTC1, FBXO22, CNOT8, CDKN2B, ABCB9, DNMT1, EHMT1, PAIP1, PFDN1, SCNN1G, FKSG49, RPL7A, SLC6A2, WNT8B, HFE,
KIAA0485, ALOX12B, PXDN, COCH, NKIRAS2, SMPD1, ZNF639, LOC644450, SOX15, PCYT2, SEC24C, CFHR5, FOXA2, PTOV1, POLR3B, FBXL8, GPD1, HOXB3, TIAM1, F11, SRRM1, LMF2, ODAD2, LOC254896, STMN1,
LBR, LDHAL6B, SELP, CCN1, SNRPB, EDAR, PRPF19, HS3ST3B1, NEK1, CENPB, EBI3, FEV, BDNF, JAK3, SLC30A5, TTC21B, LINC01963, VAV3, RASA1, TLCD3A, CAPN10, RRP1B, ELAC1, TTC31, POLQ,
TFDP1, SNTB1, THOC7, POLH, SFT2D2, REXO4, PPP2R3C, TTLL1, FKBP1A, SH3TC2, ARIH2, EIF2AK1, GABRA6, SHPK, IFT57, CEMIP2, PKNOX1, CFAP70, PPIAL4A, FHL2, CIRBP, NAA80, MYBL2, JMJD7, LOC79999,
EMC3, PCM1, EEF1G, DMAC2L, ALKBH4, SYNRG, FAM110D, ACACA, TSC22D2, NCLN, C6orf120, QPCT, POLA2, CHMP2B, SLC25A46, GPR50, FBRS, SPTBN2, DDX47, CIAO1, COMMD9, HARS1, PBK, SEPTIN8, STX16
